Organism: Homo sapiens
Source: Enrichr library LINCS L1000 Chem Pert Consensus Sigs
Set type: genes differentially expressed after treatment with a drug or compound
Resource: https://maayanlab.cloud/sigcom-lincs/#/Download

Up-regulated or higher (247):
ACKR3, ACLY, ACTA1, ADAM12, ADCY2, ADH1B, ADIPOQ, ADIRF, ADO, AGT, AHCY, AK4, AKAP11, AKAP12, AKR1C3, ALCAM, ALDH1A3, ALDH5A1, AMD1, ANK2, ANXA3, AOX1, APOD, AREG, ARMCX1,
ARMCX2, ARPP19, ASAP2, ASNS, ASPH, ASPN, ATP1A2, AZGP1, B4GALT6, BHLHE41, CAMP, CAPN3, CAPRIN2, CCNB1IP1, CCNO, CD200, CD52, CD58, CD69, CD79A, CDC20, CILP, CLDN7, CLIC5, CNDP2,
CNN1, COL14A1, COL16A1, COL4A3, COMP, CRIP1, CRIP2, CRYAB, CSRP1, CSRP2, CSTA, CTSG, CXCL12, CYB5A, CYP4B1, DACT1, DCN, DDAH1, DDIT4, DDR2, DNAJC10, DNPH1, DPYSL2, DUSP2, DVL1,
ECM2, EDNRA, EIF4EBP1, EIF5A, ELN, EPCAM, EPN2, EPS8L2, EREG, ETS2, FABP4, FABP7, FAP, FGF1, FHL1, FXYD6, G0S2, GAS1, GATM, GBP1, GLS, GOLGA8A, GPD1L, GPM6B, GPRC5B,
GPX7, GREM1, GRIA2, GSDME, GSTT1, GYG1, HEY2, HOPX, HPS4, ID4, IGFBP6, IGLL1, IL17RB, IL1A, IMPDH2, INHBA, IRS1, ISG20, ISLR, ITPR3, KCNE4, KRT19, KRT7, KRT8, LEPR,
LGALS3BP, LMCD1, LPL, LRIG1, LTF, MALL, MEIS1, MFAP4, MFAP5, MGAM, MME, MN1, MRPS16, MTCL1, MYC, NAP1L3, NAV2, NCBP2, NFASC, NMD3, NPIPB3, NPR3, NQO1, NRCAM, NTM,
NUP85, OGT, PCK2, PCNA, PDE4B, PDE4DIP, PDLIM1, PDZD2, PDZRN3, PER1, PEX11A, PFKP, PFN2, PHLDA1, PHYH, PIK3CA, PIK3R1, PJA1, PLAAT3, PLAT, PLCB1, PLEKHJ1, PLN, PLP1, PLPP3,
PLSCR3, PNMA2, POLR2I, PRKCZ, PSCA, PSMB9, PTGIS, PTHLH, RAB25, RARRES2, RBP1, RCAN1, RCN2, RIPK2, RPL10, RPS4Y1, RRP12, RRS1, S100A14, SCD5, SCG5, SDC1, SEL1L3, SEMA3C, SERPINB2,
SERPINE2, SFRP1, SFRP4, SH3YL1, SLC15A2, SLC4A4, SLC4A7, SLC5A6, SORBS1, SRPX, SRPX2, SSPN, SSR3, STC2, STK26, STON1, SUGCT, SULF1, TACSTD2, TAF1D, TAGLN, TBC1D16, TCF4, THBS1, THBS2,
THBS4, THY1, TIMM9, TIMP4, TM4SF1, TNFAIP6, TNNC1, TNS1, TP53I3, TPM2, TRAF3IP2, TRPC1, TTC3, TYRP1, VAT1, VCAN, VLDLR, WLS, XBP1, ZDHHC6, ZNF423, ZNF589

Down-regulated or lower (247):
A2M, ABHD3, ACAT2, ACVR1B, ADORA2B, AFF1, AIM2, ALDH1A2, ALDH8A1, ALDH9A1, AQP3, ARF3, ARG2, ARID4B, ASF1B, ATF5, ATP6V0E1, ATP6V1A, ATP6V1D, BAG3, BASP1, BCAM, BCL3, BEX3, BLVRA,
BMP7, BRD2, BRD4, BRD8, C1QB, CASP10, CCDC86, CCR2, CD14, CD300A, CD4, CD46, CDC25C, CDCA3, CDH6, CEACAM5, CEACAM7, CENPU, CHST1, CKAP2, CLCA1, CLEC2B, CLIC2, CLTB, CMC2,
CNOT4, COL2A1, COL4A2, COLEC12, COX6A1, CPVL, CREBBP, CST4, CX3CR1, CXADR, CXCL1, CXCL8, CYB5R3, CYCS, DEGS1, DENND1B, DHCR24, DNAJB6, DPYD, E2F2, EIF5, EIF5B, ELL2, EMP3, EPB41L3,
EXT1, FAM117A, FAM13B, FAM53C, FCER1G, FCGBP, FCGR3B, FGFR3, FOXF2, FRYL, FUCA1, FYB1, GIMAP4, GMPR, GNE, GRAMD1C, GRB2, GTSE1, HCK, HGSNAT, HMG20B, HOXB2, HOXD1, HP, HSPA1A,
HSPA2, HSPA6, HSPA8, IGFBP1, IL13RA1, IL1R2, IL27RA, IL6R, ING3, IPO13, ISYNA1, ITM2C, JUNB, KANSL2, KCMF1, KCNJ2, KCTD12, KCTD5, KIAA0232, KIF11, KIF20A, KIF23, KIF5B, KLHDC10, KLRB1,
LAPTM4B, LIMS1, LPAR6, LPIN2, LTB, MBOAT7, MICB, MMP1, MMP7, MNDA, MRPL49, MS4A6A, MT1M, MUC4, MUC5B, NANS, NAT1, NAT2, NCAPG2, NDC80, NELL2, NFE2, NMU, NOX1, NPL,
NPTX2, NR2F2, NRGN, NUP50, NUSAP1, NVL, NXF1, OSBPL11, P3H2, PAEP, PAPSS2, PARM1, PBK, PDZK1IP1, PF4, PGAM1, PI3, PLAC8, PLK1, PPIG, PPM1A, PPM1D, PPT1, PRKACB, PRKAR1A,
PRKAR2B, PRRC2C, PSMD9, RABEP2, RACGAP1, RAPGEF2, RBM47, RELB, RTN4, RUNX3, RXRA, S100A10, S100A11, SALL1, SFPQ, SGK1, SHB, SHROOM2, SKA1, SLC22A1, SLC34A2, SLC35F2, SLC38A4, SLCO3A1, SNAP23,
SNX10, SPC25, SPINK4, SPINK5, SRGN, STAB1, STAG2, STK3, SUOX, SUSD4, SUV39H1, SYNGR3, TACC3, TAF5, TBL1X, TCEAL9, TFPI, TGFBI, TGFBR2, TGFBR3, TGOLN2, TIMELESS, TLR4, TM9SF3, TMBIM6,
TMEM106C, TMEM176B, TMEM255A, TMEM45A, TMEM87A, TNFRSF10D, TNFSF10, TSPAN12, TUT7, TXNL4B, TYMP, UBB, UBE2B, UBE2S, UBR2, UCP2, VAMP8, VPS28, WDR26, ZG16, ZNF395, ZNF467

Set: MBCQ
